9hr fenofibrate
Rattus norvegicus, Enrichr library TG GATES 2020

Set type: genes differentially expressed in rat or human cells and tissues after a compound
Resource: https://toxico.nibiohn.go.jp/english/

Genes (555):
2610008E11Rikl, A1cf, Abcb1a, Abcc2, Abcd4, Abcg8, Abhd1, Abhd16a, Abhd6, Ablim1, Ablim3, Abtb3, Acacb, Acad11, Acat1, Acbd6, Aco1, Aco2, Acot1, Acot12, Acot2, Acot3, Acot4, Acot7, Acot8,
Acsl1, Acsl3, Acsl4, Adam22, Adamts7, Adcy10, Adipor2, Ahsa1, Aig1, Akap1, Akap5, Akr7a3, Alas1, Alcam, Aldh1a1, Aldh3a2, ALDR5, Angptl2, Angptl4, Ankh, Dao, Ap3m1, Apex1, Apmap, Apoa5,
Apobec1, Apol9a, Apon, Aqp8, Arap1, Arfgap3, Por, Arhgap24, Arhgap26, Arhgef10l, Asns, Atosa, Atp2b1, Atp6v1e1, B4galt5, Bbs2, Bdnf, Bfar, Bmf, Bmp8a, C2cd2l, C2cd5, C2h4orf46, C5l1, Ca3,
Cacna2d3, Cadm1, Caprin1, Caprin2, Card10, Cars1, Cav2, Cbll1, Cbx1, Ccnd1, Ccne1, Ccne2, Cd276, Cd320, Cdc25a, Cdc45, Cdc50b, Cdca5l1, Cdca7, Cdh11, Cdh17, Cdk2, Cdk2ap2, Cdt1, Cenpk,
Chek1, Chkb, Chmp1b, Chn2, Chordc1, Ciao2b, Cidea, Cirbp, Cited2, Cldn3, Clmb, Colq, Cmtm8, Cnksr3, Coq8a, Cpt1a, Cpt1b, Cpt2, Crat, Creb3l3, Crebrf, Creg1, Creld2, Crip2, Crot,
Crybg2, Cryl1, Cryz, Csad, Cth, Ctps1, Cyp17a1, Cyp2f4, Cyp2j4, Cyp3a18, Cyp4a1, Cyp4a3, Cyp4f6, Cyp7a1, Dact2, Dag1, Dcaf6, Dclre1a, Ddx60, Decr1, Decr2, Dhdds, Dhrs7, Dhx58, Dixdc1,
Dll1, Dmac2l, Dnaja1, Dock7, Drgx, Dtl, Dusp6, Ech1, Eci1, Eci2, Eeig1, Efna5, Ehhadh, Eif2ak3, Eif3a, Elapor1, Elovl6, Emc6, Enc1, Epha2, Ephb6, Ephx2, Eprs1, Ergic2, Esrrg,
Etfbkmt, Etl4, Eva1a, Extl1, Fabp7, Faf2, Fam111a, Fbxo21, Fev, Fgf1, Fgfr3, Fitm2, Fn3k, Fndc3a, Foxq1, Fpgs, Fundc1, Fzr1, G0s2, Gadd45b, Gale, Galnt2, Gck, Gclc, Gclm,
Gde1, Glcci1, Gldc, Glrx, Gmnn, Gmppb, Golm1, Got1, Gpcpd1, Gpd2, Gramd4, Grb7, Grhl1, Gskip, Gtf2b, Gtf3c3, Gucd1, Gucy1b2, H6pd, Hacl1, Hadha, Hadhb, Hao2, Hdac11, Hdc,
Hdip1, Hectd1, Hes6, Higd1a, Hipk2, Hjv, Hlcs, Hmgcs2, Hnf1b, Hsd3b7, Hsdl2, Hspa1a, Hspb1, Hsph1, Id2, Ier3, Ifit1, Ifit2, Il15, Il6st, Ildr2, Impa2, Inhba, Iqsec1, Irf2bpl,
Irf7, Irf9, Ivns1abp, Jam2, Jarid2, Kcnh1, Kctd5, Keap1, Kif11, Kif20b, Klf10, Klf11, Klf12, Klhdc7a, Klhl24, Klkb1, Krt23, Lactb2, Ldha, Lepr, Lgals8, Lig3, Lims2, LOC100909928, LOC100912167,
LOC102546784, LOC102549726, LOC102550246, LOC102551991, LOC102553917, LOC102554026, LOC102554796, Lonp2, Lpcat3, Lrig3, Lrp3, Lrrfip1, Mab21l3, Manea, Map2k6, Map7d1, Mars1, MCHM2, Mcm10, Mcm3, Mcm4, Mcm5, Mcm6, Mcrip2, Mdfic,
Me1, Mecr, Med13, Mex3b, Mgat1, Mgat4b, Mgll, Miga2, Mims2, Miox, Mlh1, Mlycd, Mospd2, Mpc2, Mt2, Mtmr12, Mtmr7, Myd88, Myo5b, Myrf, Nabp1, Naga, Nat8, Nat8f4, Nbn,
Nceh1, Ndufaf4, Nedd4l, Nfe2l1, Nfkbib, Nhlrc2, Nim1k, Nmnat3, Nolc1, Nox4, Nr2c1, Nt5e, Nupr1, Oaf, Odc1, Olr59, Oplah, Optn, Ormdl3, Otub2, P2rx7, P4ha1, Pald1, Pals2, Pank1,
Paqr7, Parp14, Parp9, Pcna, Pctp, Pde4b, Pde4dip, Pdia5, Pdk4, Pdp2, Pdxp, Pex11a, Pex14, Pex16, Pex19, Pex3, Pfkfb1, Pfkfb3, Pgrmc2, Phldb2, Pkib, Pklr, Pkp2, Plcxd2, Plekha1,
Plekhb1, Plin2, Plin5, Plk2, Pmepa1, Pmm1, Pnpla8, Polg2, Poteml2, Ppcs, Ppid, Ppil3, Ppm1k, Ppp1r14a, Ppp1r3b, Ppp2r2d, Prcp, Prelid2, Prkab1, Prrg4, Prxl2c, Psat1, Psd3, Ptgr1, Ptpa,
Ptprf, Ptrh2, Pxmp4, Pxylp1, Qpct, Rab30, Rab33b, Rab9a, Rad51b, Raph1, Rarb, Rasd1, Rassf3, Rassf8, Reps2, Retsat, Rgs3, Rhob, Rhof, Ribc1, Ripk4, Rnps1, Rpia, Rtn4, Rtn4rl1,
Rtp3, Rtp4, Rufy3, Rxrg, S1pr1, Scarb2, Scly, Sema6a, Sertad3, Sesn1, Setd5, Sfi1, Sgk1, Sgms1, Sh3bp4, Shank2, Sik2, Slbp, Slc10a2, Slc12a2, Slc13a4, Slc16a1, Slc16a6, Slc1a4, Slc22a23,
Slc22a30, Slc22a5, Slc25a20, Slc25a42, Slc28a2, Slc29a1, Slc34a2, Slc35d2, Slc35e3, Slc37a4, Slc41a2, Slc46a3, Slc4a4, Slc6a9, Slc7a7, Slco1a4, Slco1b2, Smad7, Smco4, Snx10, Sorbs1, Sorbs2, Sorl1, Spmip11, Sptbn2,
Stambpl1, Stbd1, Stip1, Stk24, Stk35, Stx5, Stxbp6, Sult1c2a, Sun2, Syne1, Tbc1d31, Tbccd1, Tbcel, Tbl1x, Tbl1xr1, Tbx3, Tead1, Tfpt, Tfrc, Tgoln2, Them4, Thoc5, Thrsp, Thumpd3, Timm10b,
Timm9, Tlcd4, Tlk1, Tmed5, Tmem120a, Tmem14c, Tmem163, Tmem33, Tmem82, Tmem86a, Tor3a, Tp53i13, TPRGL, Trib1, Trib3, TRIM34B, Trim5, Trpm7, Tsc22d1, Tstd1, Ttc8, Txnip, Tysnd1, Ube3al1, Ufl1,
Ugdh, Ugp2, Ugt2a1, Ugt2b1, Upk1b, Usp10, Utp20, Vcl, Veph1, Vnn1, Vwa8, Wdr89, Whamm, Xbp1, Xiap, Xpnpep2, Xpo1, Zbtb20, Zc3h11a, Zfp213, Zfp260, Zfp367, Zfp36l2, Zfp512b, Zfp592,
Zfp697, Zfp770, Zfp958l1, Zfyve1, Znrf1
